# SELL

Organism: Homo sapiens
Source: Enrichr library LINCS L1000 CRISPR KO Consensus Sigs
Set type: genes differentially expressed after knockdown, knockout, mutation or overexpression of the named gene
Resource: https://maayanlab.cloud/sigcom-lincs/#/Download

Up-regulated or higher (240):
ABHD11, ACP5, ADAT1, ADGRF5, ADIRF, AGRN, AKR7A2, ALDH4A1, ALDH9A1, ALOX15B, AMZ2, ANPEP, APOC1, ARG2, ARHGEF4, ARL6IP1, ARNT2, ATP6V0E2, ATP6V1D, BANK1, BCAM, BCAS3, BCL7B, BFAR, BLNK,
BRD4, CARM1, CBR4, CCK, CCNF, CD74, CD81, CDC42BPB, CDC7, CDH1, CDH3, CES2, CHKB, CHST2, CLCN3, COG7, COX15, CPSF1, CREBL2, CROT, CRYBG1, CRYL1, CTNND1, CTSH, CUL9,
CX3CL1, CYP4B1, DCAF8, DCT, DCXR, DEGS1, DENND4B, DGKZ, DHCR24, DHTKD1, DMTN, DNAJA3, DPY19L1, EIF2AK1, EPS8, ERBB2, ERI2, F8, FAAH, FAM234B, FANCG, FASN, FECH, FIS1, FUCA1,
GAA, GABBR1, GALNT1, GDE1, GLO1, GMPR, GOLGA8A, GPD1L, GPNMB, GPR137B, GPX1, GREB1, GSTP1, GSTT2, GTF3A, GTSE1, GUSB, HAGH, HCFC1R1, HEY1, HILPDA, HLA-DPA1, HLA-DPB1, HMBS, HPCAL1,
IARS2, IFT27, IGFBP4, IMPDH2, INPP5F, INTS1, ITGA3, JPT2, KCNN2, KRABD4, KRT14, LDB2, LDOC1, LONP1, LPCAT1, LSM5, LTBP3, MAGED1, MARF1, MEA1, MEPCE, MET, METTL9, MICAL2, MICU2,
MPHOSPH8, MPPED2, MRTFB, MSMO1, NBL1, NCAPD3, NELFB, NKG7, NOTCH1, NOTCH3, NRN1, NUDT4, NVL, OBSL1, OPN3, ORAI3, PACSIN2, PAN2, PGLS, PIGG, PLGRKT, PLK1, PLP1, PLXNA1, PLXNB2,
PMEL, PNPLA6, POLR2A, PPDPF, PPOX, PRDX2, PRSS8, RAB13, RAB29, RASSF2, RBM47, RCC1L, RETREG3, RGS12, RNASE6, RNF187, RPS6KA2, RRAGA, SC5D, SCML1, SDC1, SIDT2, SIGLEC15, SKAP2, SLC16A5,
SLC25A1, SLC25A14, SLC30A9, SLC35E2B, SLC37A4, SLC5A6, SLC6A8, SLC7A1, SLC7A8, SMARCA4, SMC1A, SMYD2, SNCA, SOX13, SPARCL1, SPATA20, SPG7, SRRM2, ST3GAL5, SUV39H1, SYNPO, SYT17, TAF10, TARP, TBC1D16,
TCEAL2, TCTA, TGM2, THAP7, TICAM1, TM7SF2, TM9SF3, TMEM106C, TMT1A, TNIP1, TNS1, TNS3, TRIB2, TRRAP, TSNAX, TTC3, TUFM, UBL3, UBXN6, UROD, UROS, VDR, VEGFA, VEGFB, VPS35L,
WBP1L, WDR13, WDR26, WFS1, XPNPEP1, XYLT1, ZBTB18, ZBTB48, ZCCHC24, ZDHHC4, ZDHHC6, ZMIZ2, ZNF512B, ZNF580, ZSWIM8

Down-regulated or lower (248):
ACTA1, ACTC1, ACTG2, ADGRG2, ADM, AGR2, AGT, AGTR1, AKAP8, AKR1C2, AKR1C3, ALDH1A1, ALDH1A2, ANGPT1, ANXA1, APOA2, APOH, AQP3, ATF3, AZGP1, BEX4, BMP4, BTG1, C1R, C1S,
CALB1, CAPRIN1, CASP10, CCN1, CCN2, CDCA4, CDK17, CDKN2A, CEACAM1, CEACAM5, CEACAM6, CFB, CHD1, CHGB, CHRNA3, CKS2, CLDND1, CLU, COL15A1, COL1A1, COL3A1, COL4A5, COL5A2, COL6A3, CPA3,
CPB1, CRIP1, CRISP3, CRYAB, CST1, CTSK, CTSZ, CXCL14, CXCL5, CXCL8, CYBA, CYP1B1, DACH1, DCLK1, DCN, DDX21, DDX3Y, DEPTOR, DKK1, DLK1, DNAJC6, DUSP1, DUSP5, EHF, EIF1AY,
EMC2, ESRP1, F5, FABP5, FBLN5, FCN1, FILIP1L, FNDC3A, FNDC3B, FOXD1, FST, G0S2, GABRP, GAPDH, GAS1, GASK1B, GCH1, GLRX, GLUL, GRIA2, HERPUD1, HMGCS2, HNRNPA0, HOXB2, HSD17B2,
HSPA2, HSPB1, HSPE1, IFITM1, IGF2BP3, IKBKE, IL15, IL20RA, IL6ST, ISL1, ITGA6, ITM2A, ITPRID2, KDM5D, KLF5, KLF6, KRT19, KRT23, LAMA2, LCN2, LGALS1, LMCD1, LOXL1, LRRC31, LRRN3,
LTF, MAGEA3, MAGEA6, MAN2A1, MAP7, MARCKS, MATR3, MB, MCL1, ME2, MEIS1, MEX3C, MFAP4, MMP7, MOB4, MRPL18, MRPL42, MRPS30, MYB, MYL1, MYL2, MYOT, NAMPT, NFASC, NFATC3,
NOVA1, NPR3, NR1D2, NRCAM, NREP, NRIP3, NTS, NUSAP1, OLFML1, OSBPL1A, OSR2, PAM, PAPSS1, PAWR, PAX6, PCDH9, PCLAF, PCM1, PCSK1, PDGFRA, PDLIM3, PDP1, PELI1, PERP, PHACTR2,
PITX1, PKP2, PLA2G2A, PLCB1, PLEKHA5, PMAIP1, PMP22, POSTN, PPP2CB, PROS1, PTBP3, PTX3, RAB1A, RAB32, RAB40B, RBMS1, RCAN2, RCBTB2, RELN, RGCC, RHOBTB3, RND3, RPS4Y1, RRS1, RSRC2,
S100A7, S100A9, S100P, SCGB1D2, SCGB2A1, SERPINA3, SERPINA6, SERPINB2, SERPINE2, SIK1, SLC27A2, SLN, SPIN1, SRC, SRSF1, SRSF10, SSBP2, STAT3, SVIL, TCEAL9, TCIM, TCN1, TCP1, TENT5A, TFF1,
TFF3, TFPI2, TGFBR3, THBS1, TLE1, TM4SF1, TMEM47, TNFRSF11B, TNNC1, TNNT1, TOX3, TPD52, TPD52L1, TRAM1, TRPA1, TXN, TXNIP, U2AF1, VASP, VCAN, VNN1, YBX3, ZNF207
